Gene set: ATR KD human GSE54268 sample 691
Species: Homo sapiens
Database: Enrichr library Gene Perturbations from GEO
Study: GSE54268
Set type: genes differentially expressed after knockdown, knockout, mutation or overexpression of the named gene
Resource: http://www.ncbi.nlm.nih.gov/geo/

Up-regulated or higher (248):
ABCC4, ACER3, ADAM19, ADAMTS1, ADISSP, ADRM1, AFAP1L2, ALDH1A3, ANO1, ANXA10, ANXA8L1, APOBEC3G, ARHGAP22, ARHGDIB, ARHGEF35, ARID3B, ARMCX6, ARTN, AURKA, AUTS2, AXL, B4GALT5, BCAT1, C1orf74, CARD10,
CAVIN3, CCN1, CCN6, CCNA1, CCND1, CCND2, CDA, CDC20, CDCA8, CDKN2A, CEMIP2, CIBAR1, CMTM7, CNTNAP2, COL17A1, COL7A1, CRCT1, CSF3, CSRP2, CSTF2, CTNNAL1, CTNNBL1, CTSC, CYB5R2, CYGB,
CYP27B1, CYSRT1, DCBLD2, DKK1, DKK3, DLL1, DPYSL3, E2F7, EFNB1, EIF2B2, ENTPD3, ERAP2, ETS2, F2RL1, F3, FAM25A, FAT2, FBN2, FERMT1, FEZ1, FGFBP1, FJX1, FKBP11, FLI1, FOSL1,
FOXD1, FRMD4A, FST, GADD45A, GALNT14, GALNT5, GBP6, GJA1, GJB2, GNA15, GSDME, GSPT2, GSTT1, HAS3, HCAR1, HCLS1, HELZ2, HES2, HMGA2, HMOX2, HOXB7, HS3ST1, HS3ST2, IFIT1, IFIT2,
IFITM2, IFITM3, IGFBP7, IGFL1, IL13RA2, IL1A, IL1B, IL24, IL36G, INKA1, IRF6, ISG15, ISG20, ITGA2, JAG1, KCTD12, KIZ, KRT13, KRT14, KRT17, KRT5, KRT6A, KRT6B, KRT6C, LAMA3,
LGALSL, LHX1, LIMA1, LPAR1, LPAR3, LPXN, LRRC8A, LYLDT1, MAMDC2, MANCR, MAOA, MARCHF4, MFNG, MIR646HG, MMP1, MMP10, MMP9, MT1G, MT1X, MTAP, MTSS1, NIBAN1, NIPAL4, NLRP3, NOP56,
NRCAM, NXN, NXT1, PAK6, PCSK9, PDLIM1, PGF, PKP1, PLAT, PLAU, PLCH2, PLEK2, POLR3F, PRNP, PROCR, PRSS23, PRSS3, PTHLH, PTPN1, RAB38, RAET1G, RAI14, RFTN1, RGS2, RIN2,
RNASE7, RPS23, RPS6KA4, RTCA, RTTN, S100A2, SACK1D, SCGB1A1, SERPINB1, SERPINB13, SERPINB2, SERPINB7, SFN, SFTA1P, SH2B3, SH3TC1, SHROOM2, SLC1A3, SLC25A13, SLC2A3, SLC2A6, SLC31A2, SLC35E3, SLC35G2, SLC4A11,
SLFN11, SNAI2, SNAR-A1, SNCA, SNRPB2, SOCS2, SOX15, SOX7, SPARC, SPHK1, SPRR1B, SPRR2A, SPRR2D, SPRR2F, SPRR3, SRPX, ST3GAL5, ST6GALNAC5, SYK, TAGLN3, TBC1D2, TCEAL9, TFPI2, TGFA, THBS1,
THY1, TINAGL1, TMEM138, TMEM156, TMEM171, TNFAIP3, TNFRSF6B, TOMM34, TP63, TPST1, TPST2, TPX2, TRNP1, TSPAN5, TUBB2A, TUBB6, UCA1, ULBP2, VSNL1, WNT7A, XRN2, ZBED2, ZNF219

Down-regulated or lower (352):
ABCB6, ABCC2, ABCC3, ABLIM3, ACAA2, ACKR3, ACOT13, ACOX2, ACSL1, ACTA2, ACY1, AIF1L, AKR1B1, AKR1B10, AKR1B15, AKR1C2, AKR1C3, AKR1C4, ALDH3A1, ALDH3A2, ALDH5A1, ANGPT1, ANKRD33, ANPEP, APRT,
ARHGAP32, ARID5B, ARK2C, ARL14, ASMTL, ASS1, ATOSA, ATP5MK, ATP6V0E2, ATP6V1B1, AZGP1, BAIAP2L2, BAMBI, BCKDHA, BCL6, BCO1, BGN, BHLHE41, BIN1, BLVRA, BNIP3L, BRI3, BSPRY, BTG1, C1QTNF1,
C5orf46, CA2, CA9, CALB2, CAT, CCL20, CD14, CD163L1, CD70, CDC42EP4, CDC42EP5, CEBPD, CELSR3, CES1, CFB, CFD, CHCHD10, CHD9, CHDH, CHURC1, CITED2, CKLF, CLCA2, CLDN1, CLDN8,
CLIC3, CLN3, CMBL, COBL, COL8A1, COX7A1, COXFA4L3, CPVL, CRABP2, CRIP1, CSGALNACT1, CST6, CTSD, CTSH, CTXN1, CXADR, CXXC5, CYB5A, CYBA, CYBRD1, CYFIP2, CYP1A1, CYP1B1, CYP24A1, CYP4X1,
DBNDD1, DDIT4, DDIT4L, DECR1, DECR2, DEFB1, DENND11, DENND2D, DIO2, DNAL4, DPP7, DYNLT2B, ECH1, ECHDC3, ELF3, ELL3, EMP3, EPDR1, EPHX1, EPHX4, ERRFI1, ERVMER34-1, ETFDH, EVPL, EXT1,
F12, FABP4, FAM234A, FAP, FBP1, FBXL16, FBXO32, FERMT2, FGF2, FTH1, FTH1P3, FXYD3, GABARAPL1, GABRE, GBP2, GCHFR, GCLC, GCNT3, GDF15, GDPD3, GLB1L2, GLRB, GLS, GNE, GPNMB,
GSE1, GSTK1, H1-2, HBP1, HCFC1R1, HMGCS2, HOXA10, HOXA5, HOXA9, HS3ST3A1, HS6ST2, HSPA1B, HTATIP2, ICA1, IDH2, IGFBP3, IL17C, IL6, IMPA2, IRX3, IRX5, ITGB2, ITM2C, KLHL24, KRCC1,
KRT15, KRT24, KRT80, KRTCAP3, KYNU, LAGE3, LAPTM4B, LCN2, LCP1, LEMD1, LGALS7B, LIMCH1, LOC644936, LOC93622, LOX, LPL, LRP3, LXN, LY6E, LYPD3, MAFB, MANSC1, MAPK3, MARCKSL1, MFSD1,
MGP, MGST2, MIR100HG, MLLT11, MSLN, MSRB1, MSRB2, MUC1, MXD4, MYEOV, NAMPT, NAT14, NCCRP1, NCOA7, NET1, NHERF1, NICN1, NINJ1, NIPSNAP1, NMB, NME3, NME4, NOA1, NOL3, NOTCH3,
NOX5, NPEPL1, NQO1, NR1H3, NR4A2, NUCB1, NUP210, NUPR1, OSGIN2, OSR1, OXR1, P4HTM, PADI4, PAM, PAPPA, PCED1B, PCMTD1, PCOLCE2, PCSK5, PDGFC, PDK4, PDZK1IP1, PGD, PINK1, PLAAT3,
PLAC8, PLCXD3, PLPP2, PLXDC2, PNLIPRP3, POGLUT3, PPP1R9A, PSCA, PTK6, PTOV1, QPCT, RAB26, RAB40B, RAP1GAP, RARRES1, RBM47, REPIN1, RERG, RGCC, ROS1, RPL28, RRAS, RRM2B, S100A4, S100A7,
S100P, SCARB2, SCARNA9, SCOC, SDCBP, SEL1L3, SEMA3C, SEMA6A, SERPINA3, SERPINB4, SERPINE2, SERPINH1, SETD6, SH3PXD2B, SHROOM3, SIDT2, SLC16A14, SLC16A4, SLC16A5, SLC25A37, SLC27A5, SLC33A2, SLC39A8, SLITRK6, SMIM19,
SNCAIP, SPOCK1, SPTSSA, SQSTM1, SRGN, STC1, SYNE4, TBL1X, TCN1, TCTN1, TEAD2, TENT5A, THNSL2, TLR1, TM7SF2, TMC4, TMEM139, TMEM175, TMEM187, TMEM205, TMEM42, TMEM45A, TMT1A, TNFAIP2, TNFRSF11B,
TNFSF9, TNNI2, TNS3, TRAPPC6A, TRIB1, TRIB2, TRIM2, TSKU, TST, TXNIP, TYMP, UBE2D4, UBR5, VASN, VCAN, VGF, VSIG10L, WFDC2, WNT5A, XIST, YPEL3, ZDHHC4, ZFP36L1, ZFP90, ZFPM1,
ZNF428, ZNF581
